Set: BC-09-XQ45_0.01uM
Species: Homo sapiens
Database: Harmonizome dataset NIBR DRUG-seq U2OS MoA Box Gene Expression Profiles
Description: Dose=0.01uM, (R)-6-(4-((4-Ethylpiperazin-1-yl)methyl)phenyl)-N-(1-phenylethyl)-7H-pyrrolo[2,3-d]pyrimidin-4-amine, VEGFR-2 (FLK-1/KDR) Inhibitors;erbB1) Inhibitors;EGFR (HER1;HER2 (erbB2) Inhibitors;Inhibitors of Signal Transduction Pathways;Angiogenesis Inhibitors targeting EGFR, ERBB2 (Novartis, 10297043)
Link: https://pubchem.ncbi.nlm.nih.gov/compound/10297043
Set type: drug perturbation
Association: gene-drug perturbation associations by differential expression of gene following drug perturbation
Measurement: gene expression by RNA-seq

Increased expression (11):
GAPDH, TMSB10, PPIH, MYL2, OAZ1, CDC20, VPS4A, RPS18, RPS16, ENAM, RPS2

Decreased expression (2):
CAMK2G, EMC3
